Organism: Homo sapiens
Source: Harmonizome dataset Carcinogenome Chemical Perturbation Carcinogenicity Signatures
Set type: small molecule perturbation
Association: gene-small molecule perturbation associations by differential expression of gene following small molecule perturbation
Measurement: gene expression by L1000 assay

Increased expression (53):
- MAP7 (microtubule associated protein 7)
- NUDT9 (nudix hydrolase 9)
- ADRB2 (adrenoceptor beta 2)
- GPER1 (G protein-coupled estrogen receptor 1)
- GSTZ1 (glutathione S-transferase zeta 1)
- ABCC5 (ATP binding cassette subfamily C member 5)
- C2CD2 (C2 calcium dependent domain containing 2)
- GPATCH8 (G-patch domain containing 8)
- MLLT11 (MLLT11 transcription factor 7 cofactor)
- CDC45 (cell division cycle 45)
- JADE2 (jade family PHD finger 2)
- CBR3 (carbonyl reductase 3)
- VAV3 (vav guanine nucleotide exchange factor 3)
- PACSIN3 (protein kinase C and casein kinase substrate in neurons 3)
- PEX11A (peroxisomal biogenesis factor 11 alpha)
- TIMM17B (translocase of inner mitochondrial membrane 17B)
- ABHD6 (abhydrolase domain containing 6, acylglycerol lipase)
- ADGRE5 (adhesion G protein-coupled receptor E5)
- NOTCH1 (notch receptor 1)
- NFATC4 (nuclear factor of activated T cells 4)
- GATA2 (GATA binding protein 2)
- INTS3 (integrator complex subunit 3)
- DIPK1A (divergent protein kinase domain 1A)
- SMARCD2 (SWI/SNF related BAF chromatin remodeling complex subunit D2)
- TIAM1 (TIAM Rac1 associated GEF 1)
- ANO10 (anoctamin 10)
- RPP38 (ribonuclease P/MRP subunit p38)
- ETFDH (electron transfer flavoprotein dehydrogenase)
- EAPP (E2F associated phosphoprotein)
- ICAM1 (intercellular adhesion molecule 1)
- CYCS (cytochrome c, somatic)
- CARMIL1 (capping protein regulator and myosin 1 linker 1)
- MYLK (myosin light chain kinase)
- GRM4 (glutamate metabotropic receptor 4)
- GRAMD1C (GRAM domain containing 1C)
- CCNP (cyclin P)
- SRC (SRC proto-oncogene, non-receptor tyrosine kinase)
- CENPM (centromere protein M)
- NLRP2 (NLR family pyrin domain containing 2)
- RRS1 (regulator of ribosome synthesis 1)
- VSIG2 (V-set and immunoglobulin domain containing 2)
- EXO1 (exonuclease 1)
- NUP133 (nucleoporin 133)
- HLA-DMA (major histocompatibility complex, class II, DM alpha)
- CACNA1H (calcium voltage-gated channel subunit alpha1 H)
- SYNPO2 (synaptopodin 2)
- AVPR1B (arginine vasopressin receptor 1B)
- DBH (dopamine beta-hydroxylase)
- TMEM14A (transmembrane protein 14A)
- SLC22A1 (solute carrier family 22 member 1)
- UGT2B15 (UDP glucuronosyltransferase family 2 member B15)
- PRDM12 (PR/SET domain 12)
- CYP2A7 (cytochrome P450 family 2 subfamily A member 7)

Decreased expression (42):
CCNB2, GNAS, CDC20, TRIB3, SLC35F2, CASP7, ARID5B, GTF2E2, ST6GALNAC2, MRPS2, OXA1L, ACOT9, PCCB, DNM1L, HSPB1, CCDC86, CDC25B, NRIP1, PEG10, LDHD, CNDP2, ITGAE, STAT1, HSD17B11, POMK,
RFK, ADI1, PCNA, ZMYM6, IARS2, EXT1, ERBB2, UAP1L1, DCTN6, CTNND1, PCK2, TPX2, TMEM140, ATP6V0B, FAF1, FBXL2, SLC12A6

Gene set: CRCGN009_HEPG2_24H:D07
methyl carbamate 40.2 um perturbation at 24 h in HEPG2 (Carcinogenome)
